CPC019 HT29 6H-BRD-K49010888-10.0
Homo sapiens, Enrichr library LINCS L1000 Chem Pert

Set type: genes differentially expressed after treatment with a drug or compound
Resource: https://clue.io/

Up-regulated or higher (28):
- ABCA5 (ATP binding cassette subfamily A member 5)
- ABCA6 (ATP binding cassette subfamily A member 6)
- ACOX1 (acyl-CoA oxidase 1)
- ACSBG1 (acyl-CoA synthetase bubblegum family member 1)
- ADH5 (alcohol dehydrogenase 5 (class III), chi polypeptide)
- AK2 (adenylate kinase 2)
- APBB2 (amyloid beta precursor protein binding family B member 2)
- APOOL (apolipoprotein O like)
- ARHGAP28 (Rho GTPase activating protein 28)
- ARID4B (AT-rich interaction domain 4B)
- ATXN7L1 (ataxin 7 like 1)
- AZI2 (5-azacytidine induced 2)
- BATF (basic leucine zipper ATF-like transcription factor)
- BCKDK (branched chain keto acid dehydrogenase kinase)
- C5 (complement C5)
- C6orf47 (chromosome 6 open reading frame 47)
- CA14 (carbonic anhydrase 14)
- CEP83 (centrosomal protein 83)
- CEP97 (centrosomal protein 97)
- CLPX (caseinolytic mitochondrial matrix peptidase chaperone subunit X)
- CRNN (cornulin)
- EI24 (EI24 autophagy associated transmembrane protein)
- EPRS1 (glutamyl-prolyl-tRNA synthetase 1)
- FBXO11 (F-box protein 11)
- GYS1 (glycogen synthase 1)
- MNAT1 (MNAT1 component of CDK activating kinase)
- NOTCH1 (notch receptor 1)
- P4HA2 (prolyl 4-hydroxylase subunit alpha 2)

Down-regulated or lower (8):
- COPS7B (COP9 signalosome subunit 7B)
- ADGRL4 (adhesion G protein-coupled receptor L4)
- CXCL2 (C-X-C motif chemokine ligand 2)
- BTF3P11 (basic transcription factor 3 pseudogene 11)
- ENDOU (endonuclease, poly(U) specific)
- ATP5F1D (ATP synthase F1 subunit delta)
- KAZALD1 (Kazal type serine peptidase inhibitor domain 1)
- AGPAT5 (1-acylglycerol-3-phosphate O-acyltransferase 5)
